Organism: Homo sapiens
Source: Enrichr library L1000 Kinase and GPCR Perturbations
Set type: genes differentially expressed after knockdown, knockout, mutation or overexpression of the named gene
Resource: https://clue.io/

Up-regulated or higher (300):
STK11, ZSCAN12, PAX9, MANBA, CDK5, PDPR, NMT1, DNAH2, LOC257152, VENTXP1, SAP30, GUCY2D, CCHCR1, RNF2, THOC5, KRABD4, LAMB4, MTRF1L, ZNF821, LZTS1, LOC100131532, SARDH, ACKR5, XYLB, SMARCD2,
SLC2A11, AMELX, GYS1, IL10, GJA9, RHPN1-AS1, CCT8L2, EEF1E1, CDKL5, PF4V1, PBOV1, CCDC70, CHAT, NXPH4, MYOZ2, HTR4, NRSN2, TAPT1, UCHL5, OR2J2, GABRR1, SLC18A3, TBKBP1, ZNF41, PHF14,
BTN2A1, TAF12, C14ORF56, RRM2, FAM90A1, OPN1SW, NOS1AP, RAB40AL, GLI2, PAK5, GUCY1A2, MED25, FCGR1A, TLL2, EXOC6B, SLIT3, LINC02249, CACNA1B, RNF31, ZNF467, CCDC33, TEX28, PIAS2, NOL9, CSTA,
ACHE, FANCA, PCDHB17P, FNDC8, PHAF1, IL2, SLC25A40, GRTP1, CRACDL, EFNA2, RAI14, PTCD1, MAP1LC3B, POLR3F, ZNF362, FAM66D, KIAA0087, ANKRD26, HOXD9, MTMR1, NDST1, TUB, KRT33A, C6orf47, ADAMTS8,
ZNF324B, RBMXL2, PCDHA2, MTMR10, XRCC1, PRICKLE3, PLEKHH3, TTC31, RNF185, CES1P1, NDUFAF5, RHEB, KSR1, TRPV5, CABP2, BUB1B, SSUH2, DOT1L, ZXDB, GPR135, WDR59, H4C11, GOSR2, CCDC93, NRGN,
FKBPL, FAM106A, TM9SF1, FAM186A, INPP5B, NR5A1, TXNL4B, MGAT5, GGA3, GCM1, LOC100287483, CGREF1, SPDEF, TAS2R7, ADGRE1, LOC100131298, PRKDC, FLJ11710, GSK3A, ZBTB48, PYGO1, AGFG2, TNFRSF25, KCNC2, FOXE1,
KCNK13, SHB, SMAD4, OR12D2, ADAMTSL2, CRYBA4, DHX16, CHRNB3, BMP3, JPH2, BCL2L10, GPR4, KRT19P2, PDX1, HOXD12, TOP3B, MYCN, GPR32, TMEM94, ZFP37, IRGC, GTPBP10, HAP1, EFCAB6, ESS2,
TBX2, BTG4, DOCK5, CACNA1S, RGS12, RAB40A, SHH, PMS2P3, ADAM30, CRYBG2, PRX, CRX, LY6G6E, OPRM1, VWA7, CEP164, FSTL4, SLC4A10, GFER, FBXO24, OR10C1, PDZD7, RIMS2, UBE2B, SDK2,
FAM182B, DRD4, CHRNA4, OR3A1, ST3GAL5, NEU2, DMPK, SLC24A1, DBP, SENP5, CEP162, CNOT4, SEC14L4, BRF1, MSR1, PCDH11X, RECQL4, DDR1-DT, PRDM11, PRLH, NPHP4, RBM28, CEP152, RXFP3, RRS1,
CACNA1I, CEP72, SPIN2A, TULP1, GNAT1, HTR1D, HEXA-AS1, ADRA1D, HCRT, ZNF142, NPHP1, DRD3, FGF21, SLC66A3, MOS, TSPAN2, MYO7B, GPATCH1, KNL1, SIGLEC8, ITGA2, EDA, ADGRD2, RFC1, MYH3,
AP4E1, BMP15, ZFTRAF1, GPX5, HNRNPL, ZNF276, PTCH2, LFNG, PLP1, TNFSF11, RUVBL1, DDX19A, TAOK2, LPAL2, SYNJ1, AGBL3, ANP32CP, RECQL5, SAA3P, H2BC3, PDE6H, TTLL5, ZZEF1, OR3A2, IFNW1,
CCDC181, GTF2IRD1, CCDC57, H2BC11, SOX1, ZNF771, PIK3C2G, FSHB, CDKN2A-AS1, TAS2R10, AIRE, P2RX2, FABP3, HES2, GIPR, PDCD11, EXTL1, ZC3H3, TMEM70, TIE1, RBP3, DRD2, RBM26, MYH13, POPDC2

Down-regulated or lower (300):
MTMR12, RPS3A, KIR2DL5A, ICAM1, PURG, PPIEL, POLDIP3, MADCAM1, KIR2DS5, RPS27, DNPEP, RELA, TAS2R13, RPS28, KCND2, GPATCH2, SYNJ2BP, KCNA10, EFCC1, SLC22A6, KIR3DL1, GGTLC1, ATXN8OS, KLF8, MTNR1A,
CNGB3, ATP1B1, ADAM20, ILF3, PACC1, RFX2, YTHDC2, TMEM238L, KBTBD4, BRCA1, CIITA, COG2, TLE4, SLC30A4, TREH, OR1E1, ZNF197, FOXN1, TRMT61A, ASMT, SPACA1, UBL5, RERE, KIR2DL1, TMPRSS15,
PTPRJ, BPY2, CNOT6, HACL2, EPB41, TBL1Y, ADTRP, PREX2, H2BC15, TTC21B, CD5, SPRYD7, PLA2G6, NKX2-5, DIPK1A, TNKS, EPB41L5, CST8, SLC25A30, DCTN2, DERL1, TUBB7P, UBA3, RORC, CAPN2,
TRPM3, STRADA, AP3S2, HLA-DOA, ALOXE3, LMAN1L, PEX10, TBXT, GPR75, CNOT9, SLC5A12, DUS2, NT5E, TRD, MAGEC2, MED27, ESPN, OR5I1, CTNNB1, MACF1, RMND5B, MRPS18A, CWH43, CCL13, ATP6V0A2,
FOXE3, TRAIP, HCRTR1, GABRB2, PDE11A, RPN1, SMNDC1, ACO2, ARAP2, COX10, RASGRF1, RLBP1, ASAP3, CDY1, B3GNT4, EMC6, NRXN1, EMC3, ZNF549, RAP1B, HABP4, RPS29, LONRF3, CPA2, FOXN2,
CDS1, ZIC4, RPS6KA6, PPP2R5A, GDF2, DCAF17, KLHL18, AURKC, IL21, PCDHGB5, ERP44, PKD1, CLN6, PIN1P1, GCNT4, PGLS, UBQLN3, SLC20A2, YIPF1, LDHC, TMA7, ATP5MC2, RCAN3, IFNA5, LYPLA2P1,
PCYT1A, S1PR5, TRAFD1, MERTK, EPHA5, NUP160, OR2S2, ZNF613, NPAP1, ITSN2, CHRNA3, OAZ3, CPEB3, SARS1, MTMR8, GOLGA1, RPSA, DALRD3, RAVER2, ID2B, TSSC4, SIRT6, RPL35, NLRX1, LOC100130331,
H2AZ1, SUPT20H, TEDAR, B3GALT5, SEMA4F, AMBRA1, CCDC25, SPAST, COL3A1, MAK16, ERAP1, TRIP11, HS3ST3B1, CSRP1, GFM1, VIM, ZNF813, CDSN, FOXM1, ZNF35, VSTM4, DNM1L, GDF15, DNASE1L2, CZIB,
GDF5, RPS3, KIR2DL2, KCNA3, FUCA1, LUZP2, BCAN, BCL2L14, TCF12, SNRNP200, SLC28A2, ATRNL1, QKI, RNF186, SMARCA5, ANK2, PPEF1, CCR6, ZNF408, SEMA4G, AZGP1P1, TREX2, MSRA, PKD2L1, EZH1,
GNL3LP1, DRC3, C5AR2, VPS45, SELL, ABCD2, CALML3, SCAF11, CCKAR, SPIN1, RASA3, ACADVL, UMOD, KHDC4, TRMO, SLC25A17, HTR1B, OPRL1, TAAR3P, SQSTM1, DNAJA4, GPR107, MAPKAPK3, USP2, DGKE,
KRT23, PDSS2, VPS13A, CIB2, ZNF385D, SSPN, FARP2, SCLY, MC5R, TRAV8-3, IGH, TMEM254, HNRNPU, CHERP, REC8, ACE, PKNOX1, CABYR, HDAC11, ATP6V0A1, GEMIN8, RUSC1, N4BP2L2-IT2, HRH3, ACKR2,
PSMC3IP, GPR17, CYP2U1, NCAPH2, CEBPE, MSC, NIPBL, RPL9, CCL23, PRKG2, RAP1GAP, CCDC177, RALGPS2, RPL27, SSTR1, LINC00328, IRS4, ENTPD5, MFNG, INSL6, TYMS, WNT8B, PCDHB13, DSC1, RAD51B

Set: BRAF knockdown 96h HCC515
